Gene set: CRCGN015_MCF10A.WT.HP_24H:I07
Species: Homo sapiens
Database: Harmonizome dataset Carcinogenome Chemical Perturbation Carcinogenicity Signatures
Description: phenformin 100.46 um perturbation at 24 h in MCF10A.WT.HP (Carcinogenome)
Set type: small molecule perturbation
Association: gene-small molecule perturbation associations by differential expression of gene following small molecule perturbation
Measurement: gene expression by L1000 assay

Increased expression (34):
- SERPINE1 (serpin family E member 1)
- IDE (insulin degrading enzyme)
- SPAG4 (sperm associated antigen 4)
- COQ8A (coenzyme Q8A)
- ADGRE5 (adhesion G protein-coupled receptor E5)
- GNAI1 (G protein subunit alpha i1)
- DENND2D (DENN domain containing 2D)
- GATA2 (GATA binding protein 2)
- E2F2 (E2F transcription factor 2)
- EDEM1 (ER degradation enhancing alpha-mannosidase like protein 1)
- HBA1 (hemoglobin subunit alpha 1)
- POLD4 (DNA polymerase delta 4, accessory subunit)
- EGR1 (early growth response 1)
- SNAP25 (synaptosome associated protein 25)
- WIF1 (Wnt inhibitory factor 1)
- PNKP (polynucleotide kinase 3'-phosphatase)
- HMGA2 (high mobility group AT-hook 2)
- EPS8 (EGFR pathway substrate 8, signaling adaptor)
- COL4A1 (collagen type IV alpha 1 chain)
- MINDY1 (MINDY lysine 48 deubiquitinase 1)
- NT5E (5'-nucleotidase ecto)
- IGF2BP2 (insulin like growth factor 2 mRNA binding protein 2)
- KYAT1 (kynurenine aminotransferase 1)
- KLHL7 (kelch like family member 7)
- SYNGAP1 (synaptic Ras GTPase activating protein 1)
- NLRP4 (NLR family pyrin domain containing 4)
- VPS52 (VPS52 subunit of GARP complex)
- BMAL2 (basic helix-loop-helix ARNT like 2)
- DUSP6 (dual specificity phosphatase 6)
- NR1D1 (nuclear receptor subfamily 1 group D member 1)
- NUP62CL (nucleoporin 62 C-terminal like)
- KLHDC2 (kelch domain containing 2)
- PHKA1 (phosphorylase kinase regulatory subunit alpha 1)
- PTPN3 (protein tyrosine phosphatase non-receptor type 3)

Decreased expression (44):
- CD320 (CD320 molecule)
- SMNDC1 (survival motor neuron domain containing 1)
- FAIM (Fas apoptotic inhibitory molecule)
- ATF5 (activating transcription factor 5)
- BASP1 (brain abundant membrane attached signal protein 1)
- HSPA8 (heat shock protein family A (Hsp70) member 8)
- TRAPPC3 (trafficking protein particle complex subunit 3)
- DNAJA1 (DnaJ heat shock protein family (Hsp40) member A1)
- EIF5 (eukaryotic translation initiation factor 5)
- CANT1 (calcium activated nucleotidase 1)
- JMJD6 (jumonji domain containing 6, arginine demethylase and lysine hydroxylase)
- FAM13B (family with sequence similarity 13 member B)
- PRR15L (proline rich 15 like)
- CIAPIN1 (cytokine induced apoptosis inhibitor 1)
- ZMYM4 (zinc finger MYM-type containing 4)
- SNIP1 (Smad nuclear interacting protein 1)
- BRF2 (BRF2 general transcription factor IIIB subunit)
- ADRB2 (adrenoceptor beta 2)
- NR2F6 (nuclear receptor subfamily 2 group F member 6)
- NOTCH1 (notch receptor 1)
- SRSF3 (serine and arginine rich splicing factor 3)
- ZNF14 (zinc finger protein 14)
- NLRP2B (NLR family pyrin domain containing 2B)
- SRSF2 (serine and arginine rich splicing factor 2)
- AGAP1 (ArfGAP with GTPase domain, ankyrin repeat and PH domain 1)
- RRS1 (regulator of ribosome synthesis 1)
- TIMM10B (translocase of inner mitochondrial membrane 10B)
- ZDHHC6 (zDHHC palmitoyltransferase 6)
- TMEM50A (transmembrane protein 50A)
- RBM22 (RNA binding motif protein 22)
- MSANTD2 (Myb/SANT DNA binding domain containing 2)
- ZNF202 (zinc finger protein 202)
- ZCCHC10 (zinc finger CCHC-type containing 10)
- DCTPP1 (dCTP pyrophosphatase 1)
- FAM53C (family with sequence similarity 53 member C)
- BLCAP (BLCAP apoptosis inducing factor)
- GCC1 (GRIP and coiled-coil domain containing 1)
- SLC35B1 (solute carrier family 35 member B1)
- SIAH1 (siah E3 ubiquitin protein ligase 1)
- LSM1 (LSM1 homolog, mRNA degradation associated)
- MYNN (myoneurin)
- B3GNT2 (UDP-GlcNAc:betaGal beta-1,3-N-acetylglucosaminyltransferase 2)
- DNAJB1 (DnaJ heat shock protein family (Hsp40) member B1)
- CYCS (cytochrome c, somatic)
